FGFR-specific PD173074 inhibitor 1401 human GSE52452 sample 3244
Homo sapiens, Enrichr library Drug Perturbations from GEO

Study: GSE52452
Set type: genes differentially expressed after treatment with a drug or compound
Resource: http://www.ncbi.nlm.nih.gov/geo/

Up-regulated or higher (310):
MMP2, HBP1, SCARNA7, FLNA, MPPED2, SLC2A12, ITGA6, LINC00324, ZNF286A, C1orf21, TBC1D4, TMEM45A, SNORD64, CKAP2, MOV10, TBL1XR1, UNC79, SNORD116-21, PDPN, RASA4CP, VAV2, PTHLH, MEA1, ZNF704, SCARNA12,
MIR21, EDN2, TGFB1I1, RGS6, VGLL3, FAM171B, ANG, IGFBP7, SLCO1A2, DUSP7, PIK3IP1, CLCA2, FNDC3A, MALL, APLP2, PCDHB14, CYP2B7P, ZNF615, PCDHB12, CACNG4, PNRC1, SNORD116-15, BCL11A, MIR181B1, CLNS1A,
MFGE8, MAF, LRP1, SLC29A1, CAV1, SNORD116-20, RIMKLB, MIR224, RASA4, CCNG1, PLA2G10, HMGCS2, HTR7, MAP1LC3B2, GAL3ST4, IKBIP, KREMEN1, FHOD3, TMPRSS11E, RPS6KA5, NEO1, FOXN3, GXYLT2, AJUBA, ANOS1,
CCDC92, FOS, JMY, MIR205HG, ZDHHC17, UTRN, FRAS1, CHRM3, CDH6, RAET1E, SELENOP, RAVER2, EMB, MMP14, DLL1, SNORD116-8, SERTAD4, NMRK1, C5, HGSNAT, MT1X, RTL8B, AHNAK2, H19, LOC283588,
CD44, WLS, CASTOR2, NAV2, LFNG, SLC39A10, NPAT, APP, CDK14, ARHGEF10, GABRQ, YPEL2, SNORD116-14, PTPRK, CAPN2, AOPEP, MT2A, LOC728323, GRAMD1A, EYA1, PCYOX1, FAP, EOGT, TFDP2, FAM8A1,
CCND2, ANKRD36C, PFKFB3, KLHL24, CAPNS2, MDK, EGFR, HOXA2, ANTXR1, BNIP3L, RFX5, NDST1, MEGF9, FGFR2, MMP13, UCP2, DSE, LOC100132764, ZNF219, ARRDC3, SKIL, ZNF354A, JAG2, ACAA2, TNNT3,
TP53INP1, TNS4, FERMT1, MFAP3, MPDZ, TSPYL2, PHLDB1, KRR1, FRMD6, SERPINB3, TRAM1, ZNF204P, EMX2, MRPL36, PAPSS2, PCDHB11, RNF135, ALG1L1P, CDH3, PACS1, GPX8, ZBED8, TENM2, KIF13A, PMEPA1,
SULF2, GASK1B, CFL2, IGF1R, MIR181A2, ELK3, PHLDB2, ATP1B3, UPK3BL1, ANXA8, ZNF585B, AIDA, FERMT2, IRS1, SCD5, TGFBI, TGFB1, ZNF717, HOXD10, PCDHB5, TENM3, GLI3, LRP12, DSC2, AMTN,
GABARAPL1, HEG1, SOAT1, CD86, NRARP, EGR1, ZNF33B, TMSB4XP6, WIPI1, TPST1, SCARNA17, C1QTNF6, STK32A, CPA6, EVA1C, EMP2, ZNF260, RAP2A, BMERB1, VANGL1, DHRS3, SLC26A2, MT1F, ATP9A, ADAMTS15,
FOXP2, DNAAF9, SLAIN2, SLC35D1, SNORD116-19, DYNLT3, ATP10D, NUAK1, PARP8, BMF, BCAM, FYB1, MYADM, TYRO3, LBH, AMOTL1, ST6GALNAC2, CEP170, ZNF32, RAET1L, COX8C, TACC1, SLC1A4, ANKRD36B, RBBP9,
TUBA1A, MARVELD1, STRADB, MIR181B2, GSDME, SERPINB13, ZNF385A, USP31, CPA4, DLX5, ZNF362, MLEC, SLC35B1, MATN2, LOC100996333, TLCD5, CSRP1, FLJ45825, AXL, NOTCH1, NID1, SLC30A4, N4BP2, TCP11L2, SNAI2,
IL18, EHD2, ZDHHC2, TMCO1, FADS2, NEMP1, SCARNA9, COL17A1, CALD1, TMSB4X, RHOQ, TNFSF10, CCN2, ATM, MBNL2, SULT1E1, CCN1, SCARA3, RRAS, CD59, MXD4, ATG10, GABARAP, SATB1, SNORD116-18,
TMEM237, SELENON, BCAS3, TMT1A, LOC100129434, TGFBR1, CCDC80, LINC00885, PROC, CYBRD1

Down-regulated or lower (289):
WDR12, ABCD3, LCN2, ACER2, PFKFB2, CDH7, GOLGA7B, YARS1, LOC100287869, TNFAIP3, CEACAM7, HKDC1, ARHGAP29, TIMM21, MIX23, BMP3, ATP6V0D2, CEACAM5, SLC9A2, VARS1, TDG, RALGAPA2, ACAA1, GPRIN3, SLC9A4,
RPIA, GALNT12, SYTL2, GCA, SGK1, GDPD3, ANKRD22, RRS1, GBP2, MYLIP, KCNK5, USP54, HEPACAM2, UQCC5, BYSL, GCN1, CRSP8P, SNORD30, ADGRF3, PPAT, NANS, CEP83, MX1, B3GALT5, ABCB1,
GCH1, GBP4, MBOAT2, OXNAD1, ALDH1A1, TNNC1, SCN9A, ARRB1, SNORA21, APOO, GSTA2, GPR160, CCL20, SH3TC2, GSDMB, VTRNA1-1, CYP4F12, RASSF5, SERPINB1, PRR15, STAMBPL1, PPM1L, OTUD7B, ADTRP, EHD4,
GAS2L3, NFE2L3, MRPL35, ACSL5, RUVBL1, ITPR1, ZPR1, SYTL5, AIMP2, OCR1, ESF1, VTRNA1-3, MAP3K7, STS, PDSS1, NFKBIZ, GOT1, PAG1, ACTR6, GALE, EPHA2, UTP20, CXCL8, GFM1, APOL4,
STC2, PLA2R1, E2F5, NDUFAB1, MGLL, RRP15, GJB6, IRF1, KCTD5, MRPL46, LIPK, KCND2, MPC1, LGALS3, RPF2, CLMN, MICAL2, SPOPL, TXNDC17, BCAT2, MPHOSPH6, GSTA1, SDC2, FREM1, CEACAM6,
CYP1B1, PAK1IP1, LINC01559, SCEL, CYP3A5, NOP2, COX10, DUSP4, SNORD25, CYP4F3, ZNF165, MRTO4, DLAT, RAB11FIP1, TBC1D30, PPFIBP2, PKIB, BHLHE41, SREBF1, XDH, LSS, GRPEL1, ABCA12, TRIM31, LRP8,
AIM2, FASTKD2, WDR3, RASEF, APOL2, PDE10A, TMPRSS2, ABCG2, OVOL1, ERBB4, KAT2B, TTC27, ACOXL, POP1, BIRC3, SLAMF7, SNHG1, PRR15L, STARD4, DDX21, GDF15, REN, PRKAR2B, IL1RN, RAB3B,
SEH1L, SLC5A7, CUL2, CYCS, NRXN3, GALM, S100A12, TIMM17A, SRPX2, PPP2R3C, GTF2B, GK, CYP4Z1, CYP4Z2P, PTX3, INSIG1, PUM3, TMEM45B, DOCK8, OAS1, PDE7B, HBEGF, SLC9A7, HCCS, SPTSSB,
TFRC, TDO2, ERI1, SNORA61, LXN, POLR1B, FAM162A, SCFD2, GRHL1, TNIK, SCD, EBNA1BP2, SLC39A8, GCLC, ALAS1, SPRR1A, GALNT4, TRIB2, TSPAN2, NDUFS3, MINDY1, TARS1, ACSM6, PRSS22, PEX19,
CCNA1, SYT16, SNORD22, ODC1, PRKCB, COG2, AOC2, SCNN1G, NCEH1, LOC100287290, OAS3, KIAA0319, SEMA7A, MGAT4A, APOL1, GNE, NALCN, SERTAD4BP, PPP1R12B, BRIX1, IFT25, INHBA, C2orf15, GNL3, TIMM8A,
PPP2R1B, INSL4, COX7B, ACBD5, GBA2, CDH26, VGLL1, PADI1, QTMAN, UTP15, PTPRB, IFIT3, AHI1, TSPAN5, CCDC43, NOP16, CA2, GTPBP4, HMGCS1, CYSTM1, FASN, INTS6L, PLS1, SFXN4, LACC1,
BAMBI, DUSP6, HK2, FRY, PPT2, IL1R1, PNPT1, TJP2, SNORD14E, SLC14A1, ATP2B1, CITED2, SNORD42B, TBL1X
